Organism: Homo sapiens
Source: Enrichr library LINCS L1000 Chem Pert
Set type: genes differentially expressed after treatment with a drug or compound
Resource: https://clue.io/

Up-regulated or higher (99):
- PTK2B (protein tyrosine kinase 2 beta)
- GLRA3 (glycine receptor alpha 3)
- CHAC1 (ChaC glutathione specific gamma-glutamylcyclotransferase 1)
- FUT1 (fucosyltransferase 1 (H blood group))
- ALDOB (aldolase, fructose-bisphosphate B)
- APOE (apolipoprotein E)
- EDA (ectodysplasin A)
- ERLIN1 (ER lipid raft associated 1)
- CDH3 (cadherin 3)
- CPA4 (carboxypeptidase A4)
- ERGIC3 (ERGIC and golgi 3)
- ERG (ETS transcription factor ERG)
- COL1A2 (collagen type I alpha 2 chain)
- HADH (hydroxyacyl-CoA dehydrogenase)
- ASRGL1 (asparaginase and isoaspartyl peptidase 1)
- CROCC (ciliary rootlet coiled-coil, rootletin)
- AMT (aminomethyltransferase)
- HGD (homogentisate 1,2-dioxygenase)
- PROS1 (protein S)
- GMFB (glia maturation factor beta)
- TP53 (tumor protein p53)
- CCND1 (cyclin D1)
- CEP97 (centrosomal protein 97)
- CRYGA (crystallin gamma A)
- BTF3P11 (basic transcription factor 3 pseudogene 11)
- CACNA2D2 (calcium voltage-gated channel auxiliary subunit alpha2delta 2)
- MAPKBP1 (mitogen-activated protein kinase binding protein 1)
- CDHR1 (cadherin related family member 1)
- AZGP1P1 (AZGP1 pseudogene 1)
- NRL (neural retina leucine zipper)
- ABHD2 (abhydrolase domain containing 2, acylglycerol lipase)
- ATG13 (autophagy related 13)
- CNTN1 (contactin 1)
- APOOL (apolipoprotein O like)
- CDC40 (cell division cycle 40)
- ARIH1 (ariadne RBR E3 ubiquitin protein ligase 1)
- CENPN (centromere protein N)
- ARIH2 (ariadne RBR E3 ubiquitin protein ligase 2)
- STXBP2 (syntaxin binding protein 2)
- WASHC3 (WASH complex subunit 3)
- RGS2 (regulator of G protein signaling 2)
- ARHGAP12 (Rho GTPase activating protein 12)
- KDM6A (lysine demethylase 6A)
- ADAM28 (ADAM metallopeptidase domain 28)
- TMEM258 (transmembrane protein 258)
- PHKB (phosphorylase kinase regulatory subunit beta)
- DBH (dopamine beta-hydroxylase)
- PMM2 (phosphomannomutase 2)
- BMP7 (bone morphogenetic protein 7)
- HAVCR1 (hepatitis A virus cellular receptor 1)
- ACAN (aggrecan)
- GAPDH (glyceraldehyde-3-phosphate dehydrogenase)
- DNAI2 (dynein axonemal intermediate chain 2)
- KRT5 (keratin 5)
- NCR1 (natural cytotoxicity triggering receptor 1)
- IGHM (immunoglobulin heavy constant mu)
- ADCY2 (adenylate cyclase 2)
- LIMK2 (LIM domain kinase 2)
- HSPH1 (heat shock protein family H (Hsp110) member 1)
- TJAP1 (tight junction associated protein 1)
- PSMB5 (proteasome 20S subunit beta 5)
- CTRB2 (chymotrypsinogen B2)
- KIF2C (kinesin family member 2C)
- CYP2W1 (cytochrome P450 family 2 subfamily W member 1)
- HOXA11 (homeobox A11)
- ATP1A1 (ATPase Na+/K+ transporting subunit alpha 1)
- C11ORF48
- PKP3 (plakophilin 3)
- DMRT1 (doublesex and mab-3 related transcription factor 1)
- CRYGB (crystallin gamma B)
- UMPS (uridine monophosphate synthetase)
- JUN (Jun proto-oncogene, AP-1 transcription factor subunit)
- C2CD5 (C2 calcium dependent domain containing 5)
- HCG4B (HLA complex group 4B)
- BNC2 (basonuclin zinc finger protein 2)
- RGS9 (regulator of G protein signaling 9)
- LINC03124 (long independently transcribed non-coding RNA 3124)
- HNRNPH2 (heterogeneous nuclear ribonucleoprotein H2)
- EPOR (erythropoietin receptor)
- ADH5 (alcohol dehydrogenase 5 (class III), chi polypeptide)
- GRID2 (glutamate ionotropic receptor delta type subunit 2)
- CPSF6 (cleavage and polyadenylation specific factor 6)
- CRYGC (crystallin gamma C)
- ACOX3 (acyl-CoA oxidase 3, pristanoyl)
- AMZ2 (archaelysin family metallopeptidase 2)
- COX8A (cytochrome c oxidase subunit 8A)
- AKAP13 (A-kinase anchoring protein 13)
- HDGFL3 (HDGF like 3)
- IREB2 (iron responsive element binding protein 2)
- DTNA (dystrobrevin alpha)
- CEP76 (centrosomal protein 76)
- ATXN7L1 (ataxin 7 like 1)
- TM2D3 (TM2 domain containing 3)
- ABCA1 (ATP binding cassette subfamily A member 1)
- INTS9 (integrator complex subunit 9)
- SNCA (synuclein alpha)
- AHNAK (AHNAK nucleoprotein)
- POLD4 (DNA polymerase delta 4, accessory subunit)
- TG (thyroglobulin)

Down-regulated or lower (89):
ABCD1, ACAA2, ACTB, ADAM5, ADAMTS7, ADRB2, ALDH7A1, ALPL, ANAPC5, AP2B1, ARHGAP28, ARL6IP4, ASGR2, ASS1, ATF1, B9D1, CA12, CADM4, CALU, CDC16, CDC27, CEP68, CEP85, CES3, CHRNA3,
CHRNA4, CLU, CMA1, COL10A1, COPE, COPZ1, CPNE6, CROCCP3, CRYBB1, CTSE, DCUN1D4, DGCR6L, DHX29, DLEC1, DUSP3, EID1, EIF4EBP1, ENSA, FERMT2, FUT9, GPR161, GRK3, H2AC6, HMGA2, HMGCS1,
HNRNPH3, IDH1, IDH2, IDH3A, IDH3G, IFT81, IGF2R, IGFALS, IKBKB, KIAA0509, KIFBP, KIR2DS5, KYAT3, LINC00574, LPCAT4, MIA2, NPHP4, NR1H2, NTRK2, P2RY14, P2RY2, PHC1, QKI, RADX, RAE1,
RBCK1, SATB1, SCRN1, SHC1, SLC1A4, SLC5A6, SNX6, TMEM268, TOR1A, TRAPPC6A, TRIM2, WASF3, ZDHHC6, ZMIZ1

Set: CPC006 PC3 24H-mw-ras12-10.0
